Gene set: CSNK2B
Species: Homo sapiens
Database: Enrichr library LINCS L1000 CRISPR KO Consensus Sigs
Set type: genes differentially expressed after knockdown, knockout, mutation or overexpression of the named gene
Resource: https://maayanlab.cloud/sigcom-lincs/#/Download

Up-regulated or higher (245):
ABCA8, ACAA2, ADAMTS5, ADGRL2, ADIRF, ADM, AGAP1, AKIRIN1, ALB, ALDH1A3, ANPEP, ANXA5, APOBEC3G, ARG2, ARMCX1, ARMCX2, ASNS, ASPN, ASS1, ATP10A, ATP2C1, BEX3, BICD1, BNC2, BST2,
C2CD5, CA11, CA12, CACNA1A, CADM1, CALB1, CAPN2, CAVIN3, CBS, CCN5, CCR5, CDR2L, CEP57, CES1, CFB, CHAC1, CHMP4A, CHST15, CILP, CLDN10, COL10A1, COL11A1, COL16A1, COL3A1, COL6A3,
COX7A1, CP, CPT1A, CRABP1, CRABP2, CRIP1, CRYAB, CTSK, CTSZ, CXCL12, CYBA, CYP1B1, DACT1, DCN, DDB2, DDIT3, DIPK1A, DPP4, ECHDC3, ECM2, EGR1, EIF2S3, EIF5A, EML3, ESR1,
FBXO21, FGA, FKBP1B, FMOD, FUT1, FZD7, GABRP, GAL, GAS1, GLRX2, GLT8D2, GPM6B, GPX7, GSTP1, GULP1, HAS2, HERC6, HOXC10, HOXC6, HSPA12A, HSPA1A, ID2, IFI27, IFI30, IFI44,
IFI44L, IFI6, IFIT1, IFITM1, IGFBP5, IL1R1, ISG15, ISYNA1, ITGAM, JCAD, KCNAB2, KCNE4, KDELR3, KHNYN, KLF9, KLHL9, KLK10, KLK11, KLK7, KRT14, KYAT3, L1CAM, LAMP5, LGALS3BP, LUM,
LY6E, MAF, MAN1C1, MFAP5, MICAL2, MID1IP1, MKKS, MMD, MMP2, MMP7, MPPED2, MRPL11, MTF2, MX1, MXRA7, MYRF, NEFH, NES, NID2, NMU, NPTX2, NSG1, NVL, OAS1, OAS2,
OLFM1, OLFML2A, OLFML3, OMD, OSBPL9, OXA1L, PBK, PCCB, PCNA, PCOLCE, PDCD4, PDE4A, PDGFRA, PFN2, PHGDH, PJA1, PLAAT3, PLAAT4, PLEKHM1, PLIN1, PLIN2, PLXNC1, PNMA8A, POSTN, PPM1H,
PPP1R1A, PRDX2, PRKAR2B, PTGER3, PTGIS, PWP1, PXDN, PYCARD, RARRES2, RBP1, RBP4, RCBTB2, RRM1, RSAD2, RTN1, RTN2, RTP4, RTRAF, S100A11, S100A8, SAMHD1, SAV1, SCGB2A1, SH3TC1, SIX1,
SLC7A7, SLC7A8, SLPI, SMC1A, SMCO4, SMYD3, SNAI2, SNRPE, SOCS2, STC2, STEAP1, STS, SULT1C2, SUPV3L1, SUSD4, TAF10, TAGLN, TBC1D16, TCEAL9, THAP11, THBS2, TIMM9, TMSB15A, TNNT1, TPD52L2,
TPM2, TRIB3, TRIM22, TRPS1, TRPV2, TUBA4A, TWIST1, UGDH, VTCN1, WASHC3, XAF1, ZC2HC1A, ZIC1, ZMYM2, ZNF395, ZNF415, ZNF423, ZNF532, ZNF562, ZNF93

Down-regulated or lower (250):
A2M, ABCC3, ACE2, ACOX2, ADAM10, ADGRA3, ADGRG6, ALDH5A1, AQP1, AQP4, ARL6IP5, BAD, BAMBI, BAZ1A, BCHE, CA2, CAVIN2, CCDC47, CCN1, CCN2, CCR7, CD27, CD44, CD59, CDC50A,
CDCA4, CDH2, CDH5, CDR2, CEACAM5, CEACAM6, CETN2, CHIT1, CLCA1, CLCA4, CLDND1, COL7A1, COMT, CPA3, CRIM1, CSF2RB, CST3, CTNNA2, CTNND2, CTSC, CXCL1, CXCL13, CXCL8, DAB2, DCPH1,
DDX3Y, DHCR7, DIO2, DNMBP, DPY19L1, DRAM1, DST, DUSP5, DUSP6, DYNC1LI2, EFNB2, EGFR, EIF1AY, ELK3, ENPP2, EPHA2, EPHB2, ERG28, ETNPPL, ETS2, FABP1, FABP7, FADS2, FAM171A1, FARP1,
FASN, FBN2, FERMT2, FGFR3, FMO5, FNDC3B, FOSL1, FUCA1, FZD5, FZD6, GABRB1, GATA2, GDE1, GPM6A, GPNMB, GPRC5A, GRAMD2B, GRB7, HACD1, HACD3, HBEGF, HHEX, HIVEP1, HMGB3, HMGCS1,
HOPX, HPGD, HSD11B1, HSD17B2, ID4, IDI1, IGF2BP3, IL6ST, ITGA6, ITM2A, JCHAIN, KCNJ15, KCNJ16, KCTD5, KDM5D, KHDRBS3, KRT18, KRT20, KRT8, LIPC, LIPG, LMO3, LPIN1, LRP4, LSS,
MAGED1, MAOA, MAP7, MARCKS, MARCKSL1, MATN2, MBNL2, ME1, MEF2C, MMRN1, MOXD1, MPZL2, MS4A1, MS4A3, MSMO1, MTCH1, MYO5C, NEBL, NECAP2, NFYA, NKX2-1, NR3C2, NRN1, NSDHL, NT5E,
OAZ2, OGFRL1, OXTR, PAK4, PDE4B, PFKL, PGAP3, PHLPP1, PIK3CA, PKIG, PLCB1, PLD3, PLP2, PLPP1, PLPP3, PLTP, PRDX4, PRSS8, PSAP, PTGER4, PTPRF, PTX3, PXN, QPCT, RAB38,
RADX, RAMP1, RANBP9, RAPGEF2, REEP5, REV3L, RFTN1, RGS1, RMND1, RNASE2, RNASET2, RNF128, RPS4Y1, RUBCNL, SACS, SATB2, SCAMP1, SCAP, SCD, SCGB1A1, SCRG1, SERPIND1, SERPINE2, SFRP1, SFTPC,
SFTPD, SI, SIK1, SLC1A1, SLC22A4, SLC26A3, SLC39A8, SLC47A1, SLCO4C1, SMPDL3A, SORBS2, SPAG1, SPARC, SPARCL1, SPEN, SPRY2, SPTBN1, SQLE, ST3GAL5, STARD3, STOM, SYBU, TAPBP, TFF3, TFPI,
TFPI2, TGM2, TMEM14B, TNC, TOX3, TPSAB1, TPSB2, TRAF4, TRAM1, TSEN2, TSPAN12, TSPAN13, UGCG, UGT2B17, UGT2B28, UGT2B4, VEGFA, VEGFC, VPS28, VWF, XPO6, ZBTB16, ZG16, ZNF185, ZNF267
